Triamcinolone_NCI-H661
Homo sapiens, Harmonizome dataset Tahoe Therapeutics Tahoe 100M Perturbation Atlas

Triamcinolone perturbation in NCI-H661 cell line (Tahoe Therapeutics)

Set type: drug perturbation
Association: gene-drug perturbation associations by differential expression of gene following drug perturbation
Measurement: gene expression by RNA-seq

Increased expression (100):
UACA, CTNNA2, HDAC9, MACF1, APP, EEF2, SUPT5H, LRRC4C, NPAS3, DSCAM, PHF21A, TBL1X, RAPGEF2, HS3ST5, AKAP9, RALGAPA1, INTS6, HNRNPC, PDE3A, PRRC2B, CAMTA1, MYH9, HSP90B1, NFIA, WSB1,
ARID1A, GSE1, UBR5, ITGAV, SCN9A, CHD1, ATXN2, GREB1L, FN1, SRRM2, TCF7L2, SAMD4A, CTBP2, SREBF2, HSPA9, KDM3A, SMG1, UBR4, NIPBL, KMT2D, DENND1A, CDH4, PAK4, ATOSA, WNK1,
APLP2, GPHN, RCOR1, HNRNPA1, UBE3C, SARS1, PARD3B, TARS1, RBM20, VEGFA, LAMC1, FKBP5, AHCTF1, B4GALT5, IGF2, DYNC1H1, RPS3, PHC3, P4HB, MBD5, NKTR, PDE4D, MCL1, GLS2, NCOA6,
HECTD1, KCTD16, TAF1, REST, YAP1, MIDEAS, SLIT2, EXT1, AARS1, ADD3, ZFC3H1, LMTK2, BRD2, KDM6B, SORBS2, MED13, FUS, CALR, SF3B1, RPS12, TAF15, ZC3H13, RPTOR, ALDH1A1, RPL3

Decreased expression (100):
TOP2A, IMMP2L, VIM, ADGRL2, ERBB4, ZNF292, HSPA5, RBMS3, CADM2, SEMA3A, ROBO1, NRG1, G2E3, TMSB10, CKAP2, SMC4, GPC3, RASAL2, COL1A2, CENPE, METAP2, MKI67, MRPS30, TPX2, EMP1,
COL5A2, HSP90AB1, NPM1, TSC22D2, RAI1, SGO2, ARL6IP1, CENPF, HSP90AA1, KIF4A, USP3, HSPD1, CSMD3, SEMA3E, CCDC88A, RTN4, TEX11, PTMA, ATP5F1B, HMGB1, DNAJC1, MAP4, RPS16, DIAPH3, ANXA2,
PDS5A, POTEF, RPS27A, PPP1R12A, SCMH1, PROS1, RPLP1, ZFPM2, CSE1L, ADAM9, NUCKS1, NHSL1, GNB1, RHOA, MIB1, CAVIN1, MORF4L2, TMEM123, DEK, CDC27, RTN3, BUB1, SLC25A2, ARHGAP12, CDC73,
HNRNPU, PHACTR4, PRR11, RHEB, HP1BP3, MKLN1, COL3A1, AHNAK, CLINT1, NRXN1, TRPS1, PTK2, MCTP1, TMSB4X, ZNF385D, TAX1BP1, PBX3, PTPN12, DLGAP5, RACGAP1, FST, FIGN, BUB1B, SYNE2, FAM177A1
